Gene set: CPC011 VCAP 24H-irinotecan hydrochloride trihydrate-10.0
Species: Homo sapiens
Database: Enrichr library LINCS L1000 Chem Pert
Set type: genes differentially expressed after treatment with a drug or compound
Resource: https://clue.io/

Up-regulated or higher (107):
SYNE2, TOP2A, CAV2, ADGRA2, CASR, FOSL1, APOC4, CPS1, TGFBR2, ANO10, CD164, ASF1B, CRYZ, BFSP2, DYNLL1, AP2B1, SLC25A16, AMBRA1, CD200, TGFB2, NOP14-AS1, AVIL, CCL18, CSN3, FOLH1,
HTR5A, ANKRD12, CCNA2, IGFBP2, ELAVL1, EPRS1, IL1B, PPIL2, FOXN1, GULP1, SPAG7, ADSS2, NR1H2, GADD45A, ADAMTS8, ITCH, GABRP, APOC1, AP1S1, BEX4, CALHM2, CHKB, DPAGT1, ASGR2, LYRM1,
ANKRD2, ARAP3, CERS4, SATB1, ARMC6, BCL2L13, HSD17B11, CFLAR, EBP, CAPN9, CYP2A7, PDIA6, NUCB2, BBIP1, KIFBP, SUGCT, ATF2, GP9, DUSP3, DPYSL4, APOE, APOBEC3G, GABRG2, ZNF512B, MRPS16,
NTRK2, G3BP2, C1orf35, CLEC4A, BAP1, GINS3, RADX, SYTL2, KYAT3, RETREG2, CDKN2D, CPN2, KCNJ1, SYK, HAL, RAB31, KHDC4, IGFBP1, CTRL, XBP1, DDX28, AP3S2, DDB2, OXA1L, FAM163A,
DCLK1, IQGAP1, HEXB, DAG1, CLDN7, CNPPD1, ST3GAL5

Down-regulated or lower (129):
AAK1, ADD1, BUB1, AGFG1, NR0B1, GART, SHTN1, CSNK1G1, FOXO1, AMD1, APOOL, LINC00115, SEC61A2, ZNF783, PSMG1, LDAH, NOX1, ZNF10, AGFG2, NUP133, TENT4A, CAPNS1, TLR5, NPHS1, CDC42,
LMX1B, KLHL35, GNA11, CDK10, ITGA2B, HTR3A, NPHS2, URI1, NPR1, FLNB, EGR1, HGF, DRC4, TBC1D1, HSF1, NPAS2, DPP6, GABRE, FKBP4, HMGCR, CCNH, GPR135, PMVK, HSPB7, AMZ2,
ABHD2, SMYD3, RPL37, NRXN2, SPEN, DLGAP1, TAF6, TRMT13, PRKACA, AIF1, HIF1AN, FGFR2, ECEL1, LINC00652, ALDOA, ZNHIT3, DKC1, VPS72, FOLR1, EIF2B3, XRCC6, PTPRK, NIPSNAP1, ZNF787, MRPL19,
ZSCAN12, ZNHIT6, COL8A2, ZNHIT2, CNIH1, KCNK10, AP2S1, ANXA2P2, REEP4, TMEM242, GPR153, RGS10, CLK2, ACTL8, AKR7A3, ABCF1, ITGB5, DBP, ATP2B4, NRAS, DYNC1I1, GRAMD4, HAUS5, YRDC, FLI1,
RAP2A, TBX10, MBNL1, CAPN2, GABRQ, TIMM9, CFTR, BAZ2A, EP300, NPY4R, OR2W1, TNIP1, MSH6, BAD, ZMYM2, RBM6, PIK3R3, OXCT1, CROCCP3, ZNF79, CCDC30, MAP2K7, CTTN, PLCB3, FOXA2,
SMNDC1, ANXA2P1, GBP1, DTNB
